Organism: Homo sapiens
Source: Harmonizome dataset LINCS L1000 CMAP Signatures of Differentially Expressed Genes for Small Molecules
Set type: small molecule perturbation
Association: gene-small molecule associations by differential expression of gene following small molecule perturbation
Measurement: gene expression by L1000 assay

Increased expression (52):
- 1060P11.3
- ADGRG2 (adhesion G protein-coupled receptor G2)
- AHNAK2 (AHNAK nucleoprotein 2)
- BASP1 (brain abundant membrane attached signal protein 1)
- CAV1 (caveolin 1)
- CEACAM6 (CEA cell adhesion molecule 6)
- CLDN7 (claudin 7)
- COL21A1 (collagen type XXI alpha 1 chain)
- CRABP2 (cellular retinoic acid binding protein 2)
- CSF2RB (colony stimulating factor 2 receptor subunit beta)
- DDX3Y (DEAD-box helicase 3 Y-linked)
- EIF1AY (eukaryotic translation initiation factor 1A Y-linked)
- FBLN1 (fibulin 1)
- GADD45A (growth arrest and DNA damage inducible alpha)
- GSTZ1 (glutathione S-transferase zeta 1)
- H2AC6 (H2A clustered histone 6)
- HBP1 (HMG-box transcription factor 1)
- IFI27 (interferon alpha inducible protein 27)
- IFITM1 (interferon induced transmembrane protein 1)
- IGL (immunoglobulin lambda locus)
- IL15 (interleukin 15)
- ITPR3 (inositol 1,4,5-trisphosphate receptor type 3)
- KDM3A (lysine demethylase 3A)
- KDM5D (lysine demethylase 5D)
- KYNU (kynureninase)
- LGALS1 (galectin 1)
- MUC1 (mucin 1, cell surface associated)
- MXI1 (MAX interactor 1, dimerization protein)
- NMRK1 (nicotinamide riboside kinase 1)
- NOL3 (nucleolar protein 3)
- PGLS (6-phosphogluconolactonase)
- PPBP (pro-platelet basic protein)
- PRUNE2 (prune homolog 2 with BCH domain)
- PTPN13 (protein tyrosine phosphatase non-receptor type 13)
- PXDN (peroxidasin)
- RABAC1 (Rab acceptor 1)
- RIOK3 (RIO kinase 3)
- RPS4Y1 (ribosomal protein S4 Y-linked 1)
- S100A11 (S100 calcium binding protein A11)
- SAT1 (spermidine/spermine N1-acetyltransferase 1)
- SEL1L3 (SEL1L family member 3)
- SELENBP1 (selenium binding protein 1)
- SERPINB2 (serpin family B member 2)
- SH3YL1 (SH3 and SYLF domain containing 1)
- SLC22A4 (solute carrier family 22 member 4)
- SMAD3 (SMAD family member 3)
- SRGN (serglycin)
- ST6GALNAC2 (ST6 N-acetylgalactosaminide alpha-2,6-sialyltransferase 2)
- STX1A (syntaxin 1A)
- TSC22D3 (TSC22 domain family member 3)
- TSPO (translocator protein)
- TST (thiosulfate sulfurtransferase)

Decreased expression (35):
ATF5, ATP13A3, ATP1B1, BLMH, C3, CDC25A, CDK2AP1, CHPT1, CHST2, ELF5, ENC1, EPB41L2, FABP7, HMGCS1, LAMB1, LAPTM4B, LEF1, LTF, MAGEB2, MAP7, MCM10, MMP7, PEG3, PFN2, PRAME,
PRKCA, PTX3, SDC2, SERPINA1, SKP2, SQLE, TF, TFAM, TMEM158, XIST

Gene list: BRD-K29395450_PIK-93_MCF10A_24_h_10_um
